# Belumosudil_CHP-212

Organism: Homo sapiens
Source: Harmonizome dataset Tahoe Therapeutics Tahoe 100M Perturbation Atlas
Set type: drug perturbation
Association: gene-drug perturbation associations by differential expression of gene following drug perturbation
Measurement: gene expression by RNA-seq

Belumosudil perturbation in CHP-212 cell line (Tahoe Therapeutics)

Increased expression (100):
- DDX1 (DEAD-box helicase 1)
- AKAP12 (A-kinase anchoring protein 12)
- HNRNPU (heterogeneous nuclear ribonucleoprotein U)
- HSP90AB1 (heat shock protein 90 alpha family class B member 1)
- MYCN (MYCN proto-oncogene, bHLH transcription factor)
- HSPA5 (heat shock protein family A (Hsp70) member 5)
- PTMA (prothymosin alpha)
- HSP90B1 (heat shock protein 90 beta family member 1)
- SPTBN1 (spectrin beta, non-erythrocytic 1)
- RNF213 (ring finger protein 213)
- LSAMP (limbic system associated membrane protein)
- TOP2A (DNA topoisomerase II alpha)
- TRIO (trio Rho guanine nucleotide exchange factor)
- HIVEP2 (HIVEP zinc finger 2)
- PTPRD (protein tyrosine phosphatase receptor type D)
- MAP3K1 (mitogen-activated protein kinase kinase kinase 1)
- FMN1 (formin 1)
- FNDC3B (fibronectin type III domain containing 3B)
- CANX (calnexin)
- FAM13A (family with sequence similarity 13 member A)
- SEPTIN9 (septin 9)
- THSD4 (thrombospondin type 1 domain containing 4)
- CENPF (centromere protein F)
- ITGA1 (integrin subunit alpha 1)
- AHNAK (AHNAK nucleoprotein)
- APP (amyloid beta precursor protein)
- NFE2L1 (NFE2 like bZIP transcription factor 1)
- ANTXR1 (ANTXR cell adhesion molecule 1)
- YEATS2 (YEATS domain containing 2)
- HNRNPA2B1 (heterogeneous nuclear ribonucleoprotein A2/B1)
- HNRNPA1 (heterogeneous nuclear ribonucleoprotein A1)
- DST (dystonin)
- KIAA1217 (KIAA1217)
- AHR (aryl hydrocarbon receptor)
- ITPRID2 (ITPR interacting domain containing 2)
- BNIP3L (BCL2 interacting protein 3 like)
- SMYD3 (SET and MYND domain containing 3)
- PTGES2 (prostaglandin E synthase 2)
- NAP1L1 (nucleosome assembly protein 1 like 1)
- NAMPT (nicotinamide phosphoribosyltransferase)
- DNAH14 (dynein axonemal heavy chain 14)
- SP100 (SP100 nuclear body protein)
- MEF2A (myocyte enhancer factor 2A)
- HSPA8 (heat shock protein family A (Hsp70) member 8)
- ZFC3H1 (zinc finger C3H1-type containing)
- KDM3A (lysine demethylase 3A)
- BCAS3 (BCAS3 microtubule associated cell migration factor)
- XPO1 (exportin 1)
- GBE1 (1,4-alpha-glucan branching enzyme 1)
- DPH6 (diphthamine biosynthesis 6)
- ZFAND3 (zinc finger AN1-type containing 3)
- EIF1 (eukaryotic translation initiation factor 1)
- TULP4 (TUB like protein 4)
- KCTD16 (potassium channel tetramerization domain containing 16)
- ASPM (assembly factor for spindle microtubules)
- UNC5C (unc-5 netrin receptor C)
- ERRFI1 (ERBB receptor feedback inhibitor 1)
- STAT1 (signal transducer and activator of transcription 1)
- SLITRK6 (SLIT and NTRK like family member 6)
- PARP14 (poly(ADP-ribose) polymerase family member 14)
- EIF3A (eukaryotic translation initiation factor 3 subunit A)
- CALR (calreticulin)
- EXT1 (exostosin glycosyltransferase 1)
- VGF (VGF nerve growth factor inducible)
- HSPD1 (heat shock protein family D (Hsp60) member 1)
- P4HA1 (prolyl 4-hydroxylase subunit alpha 1)
- NPM1 (nucleophosmin 1)
- KAT6B (lysine acetyltransferase 6B)
- MYH9 (myosin heavy chain 9)
- ARHGAP9 (Rho GTPase activating protein 9)
- VIM (vimentin)
- VEGFA (vascular endothelial growth factor A)
- FNIP1 (folliculin interacting protein 1)
- PDIA3 (protein disulfide isomerase family A member 3)
- ATP2B1 (ATPase plasma membrane Ca2+ transporting 1)
- OGA (O-GlcNAcase)
- SMAD3 (SMAD family member 3)
- TPT1 (tumor protein, translationally-controlled 1)
- TPM4 (tropomyosin 4)
- SETD2 (SET domain containing 2, histone lysine methyltransferase)
- GIGYF2 (GRB10 interacting GYF protein 2)
- DNAJC5 (DnaJ heat shock protein family (Hsp40) member C5)
- PIP5K1A (phosphatidylinositol-4-phosphate 5-kinase type 1 alpha)
- SYT1 (synaptotagmin 1)
- ADARB1 (adenosine deaminase RNA specific B1)
- FAM162A (family with sequence similarity 162 member A)
- KIF5B (kinesin family member 5B)
- SLC2A3 (solute carrier family 2 member 3)
- ARRDC3 (arrestin domain containing 3)
- ANKRD36 (ankyrin repeat domain 36)
- GULP1 (GULP PTB domain containing engulfment adaptor 1)
- DNMBP (dynamin binding protein)
- ZNF207 (zinc finger protein 207)
- BNIP3 (BCL2 interacting protein 3)
- SH3RF1 (SH3 domain containing ring finger 1)
- TPR (translocated promoter region, nuclear basket protein)
- ANKRD11 (ankyrin repeat domain 11)
- ANP32A (acidic nuclear phosphoprotein 32 family member A)
- YTHDC1 (YTH N6-methyladenosine RNA binding protein C1)
- PLOD2 (procollagen-lysine,2-oxoglutarate 5-dioxygenase 2)

Decreased expression (100):
IGF2 GAPDH MAP1B LRFN5 MEIS2 REV3L CEMIP COL1A1 DTNA ACTG1 CD55 NF1 SCN9A NPAS3 LUC7L3 PTEN MED13 VCL TMSB10 POTEF PTPRK TFPI NR6A1 CACNA2D1 HMGCS1
B3GALT1 MDM2 IER3 KCNQ5 PSME4 APPBP2 UCHL1 PLEKHA5 ADNP LRRC7 RBMS3 KLHL13 HMBOX1 ADGRB3 CDK12 ANGPT1 PPM1D CLTC PTPN13 HMGB1 RPL35A LPIN1 CXXC5 ANK3 RBM25
ANKRD17 RIC1 DSTN MMP2 SEC16A FKBP1A ATP5F1B HNRNPC HMGA1 SLC6A6 GNAS JAM3 SLIT2 SLC38A2 YWHAZ RPS24 IARS1 BPTF RPL13A MAP3K5 FBXO34 RPS21 DDX18 THBS1 GRB2
LDHB LMNA COL18A1 GATA3 ACLY ZFP36 VDAC1 SIK2 LRBA ASCC3 TMTC2 CELF1 STAU1 COL6A1 MBD5 SEMA6D BMPR2 SEC24D NT5C2 QKI PHOX2B DDX5 RPS19 PRSS12 PFN1
